Organism: Homo sapiens
Source: BioGRID ORCS
Library: Brunello (human) (CRISPRn, knockout, Cas9)
Format: Pool, positive selection
Genes scored: 19025
Analysis: MaGeCK
Hit criterion: Score.3 (FDR) < 0.05
Study: Patil A (2019), PMID 31300418

Hits (5):
- CRBN (cereblon): MaGeCK Score 1.42e-13
- UBE2G1 (ubiquitin conjugating enzyme E2 G1): MaGeCK Score 4e-12
- CUL4B (cullin 4B): MaGeCK Score 1.91e-11
- GLMN (glomulin): MaGeCK Score 7.6e-08
- STAG1 (STAG1 cohesin complex component): MaGeCK Score 3.76e-06

Screen: Increased drug resistance in BC-3, CC-122 (Avadomide) 1.0 µM
Phenotypic readout: cell proliferation|The authors performed positive selection screens to identify Cereblon modulating agent (CM) effectors, genes whose inactivation confers resistance to LEN, POM, or CC-122 in PEL cells.
Cells: BC-3 (Primary Effusion Lymphoma Cell Line)
Setup: Drug Exposure, 9 Days, CC-122 (Avadomide) 1.0 µM
Phenotype: response to chemicals
